Markers Of Locus Ceruleus In Pontine Tegmentum PMID22996553
Mus musculus, Enrichr library HDSigDB Mouse 2021

Study: PMID:22996553
Set type: gene signatures collected for Huntington's disease research
Resource: https://www.hdinhd.org/

Genes (191):
Peg10 Tmem108 Sstr2 Adra2a Rnd3 Nanos1 Birc3 Twf2 Mctp1 Rab15 Apoc1 Fads3 Neb Ddc Rnf150 Mreg Rgs9 Smpd3 Enc1 Rcan3 Thrsp Snca Prag1 Kcng3 Myo7a
Samd5 Dcbld2 Espnl P2ry1 Tex15 Garnl3 Npy Cenpe Tmem150c Myo16 Lrfn2 Magel2 Slc31a1 Chp2 Chgb Gcnt2 Fkbp1b Akap14 Lpcat2 Atp7a Amigo2 Syt4 Sez6 Skap1 Camk2a
Cartpt Nwd2 Lrfn5 Rimbp2 Arvcf Sema5b Tacr3 Slc18a2 Abcd1 Fxyd6 Sgsm1 Cd274 Adra2c Lzts1 Tmem255a Met Fgf13 Nit2 Qpct Reep1 Chrna7 Necab2 Hmgcs1 Vat1 Ldha
Tex26 Maoa Slc7a4 Crh Gpx5 Gpr139 Podnl1 Gda Chrna3 Nudt10 Phox2b Dlg3 Elavl4 Cyb561 Celf4 Stambpl1 Glra2 Slc35g2 Slc16a3 Dgkb Slc6a2 Gpc3 Nfe2 Klhdc8b Ramp3
Gpx3 Ptprr Syngr3 Gng3 Gpr68 Pde2a Chodl Pcdh8 Adgra1 Serpina5 Tmem65 Tincr Pgam2 Dapk1 Cited1 Dpysl3 Mamld1 Syt1 Itga4 Lgr5 Dlk1 Celf5 Hcrtr1 Alk Syt17
Gabra3 Dbh C1ql4 Ccna1 Ptpro Slc5a12 Kcns2 Stx1a Ncald Scn2a Mblac2 Nxph4 Fst Marchf3 Cacna2d2 Sulf1 Itih1 L1td1 Nr4a3 Lnx1 Pdzrn4 Cntn6 Col22a1 Wnt4 Dok4
Camk1g Hpcal1 Sertm1 Cdh18 Ankrd34c Gabre Cacna1b Skap2 Pmfbp1 Dach2 Kcnip4 Gabrq Pcdh19 Insm2 Fam81a Cacng3 Scn9a Slc25a1 Dusp13 Dhrs2 Grpr Cacnb3 Tmem17 Tmie Sorcs1
Sall3 Tal2 Rfk Atp1a1 Nudt4 Gdpd2 C2cd4c Ldhc Pcsk1 Tfap2b Rspo4 Scn3a Camkv Pak3 Nt5dc2 Agbl4
